# CPC001 VCAP 6H-BRD-K85318537 (obaa)-10.0

Organism: Homo sapiens
Source: Enrichr library LINCS L1000 Chem Pert
Set type: genes differentially expressed after treatment with a drug or compound
Resource: https://clue.io/

Up-regulated or higher (17):
KCNF1 MBNL1 ARHGAP33 BAZ2A NTRK2 ZXDC IL16 CLOCK DTNA ADCY1 HBB HAVCR1 GNAI3 FOXF1 LOX ZXDB CLEC16A

Down-regulated or lower (12):
CALY, CHRNA5, ASH1L, ALX3, CORO1A, GYS1, FMO2, SUZ12, RAB27A, GZMK, ASGR2, BTBD7
